Gene list: TMEM30B
Species: Homo sapiens
Database: Harmonizome dataset CM4AI KOLF21J CRISPRi Gene Perturbation Atlas
Description: transmembrane protein 30B.  (NCBI Entrez Gene Database, 161291)
Set type: gene perturbation
Association: gene-gene perturbation associations by differential expression of gene A following perturbation of gene B
Measurement: gene expression by RNA-seq

Increased expression (227):
SYCP2, AGR2, C6orf118, MUC1, JAML, ACTR3C, TMEM132C, ADAM7, IFI16, CPB2, GNRH1, PLB1, SCN2B, FGF9, WNT16, CCDC152, TM4SF20, DUSP9, TMEM184A, GJB6, TWIST1, CXCR2, C2orf78, BLNK, SPACA3,
FNDC7, NPFF, LBP, TNFSF10, GIMAP4, PRR4, KCNE1, PMCH, VPREB3, ANKRD30A, DBH, TMPRSS3, HRC, STX11, SMCO3, UGT2B7, NDP, HES2, PSD2, HIC1, SERTM1, CFAP52, OOSP1, OR6F1, CBLN3,
P2RY2, AKAP3, GJA5, GJA4, TMPRSS11D, FAM90A26, COL20A1, PDE6C, SLC22A11, ERAS, LIX1, SCN10A, CLIP4, CCR6, C5orf58, TBX3, OR4N2, GDF7, RASL10A, NR1H4, SLC6A2, CYP4A11, APLN, RASAL3, LMO1,
AADACL3, MUC5B, SLC15A2, LILRB3, INSRR, TMEM151A, MS4A4E, LIPN, LRRTM2, NANOS2, RAX, SLC35G6, PKP1, MYOC, SIGLEC1, THEMIS, BCL2A1, TSPYL6, PDCD1LG2, H4C15, EZHIP, PRPH, ASTL, KLK7, TTC16,
EPGN, ISLR, SHISA8, IL36R, KRT222, QNG1, C11orf91, DQX1, EFCAB3, DLX6, CTSF, CFH, RAD9B, PNMA6F, HOXA10, STRC, TEX29, WNT4, GBX1, HPGDS, OTP, KCNA5, LGALS14, LOXHD1, PRR20G,
TMEM185B, DAW1, DAAM2-AS1, POF1B, NSG2, IL33, KMO, CHRM4, PRR15L, MAEL, POU3F2, VCAM1, WFDC10A, DBX1, CD8A, ANKRD1, GRAP2, PNMA8B, TGM2, ADAM21, GNGT2, SPATS1, HSPB7, CPZ, GBA3,
ERICH3, SHOX2, ARHGAP20, ALAS2, GFI1B, CCDC154, C17orf107, CDC20B, TCIM, BCAS1, SLC5A8, TULP2, POGLUT2, ZNF846, ZFPM1, PRUNE2, CYP2C8, DCTN5, SPATA18, CDH3, ARID4A, RBM12B, PSMC4, ACTR8, SFXN3,
TRIR, BSCL2, FN3KRP, NIBAN1, NUS1, FSAF1, HNRNPA0, SURF2, RNASEK, CFAP61, KRTAP13-4, LAMA2, RAMP2, FUNDC2, NSF, RPS12, AP4M1, NATD1, SLC25A11, BANF1, CLN5, ZNF35, MSANTD4, CYB561, ZNF461,
PGM2L1, SERPINF1, BEX3, SLC66A3, MPP2, BLOC1S1, SERBP1, NME6, SDK1, LAG3, CST6, CALM1, S1PR5, AURKC, CCDC112, C5orf22, CWC22, GINS2, NUDT21, FABP7, NT5C3B, MORN1, KLHDC8B, CTU1, DUT,
ZC3H8, PRKAG2

Decreased expression (125):
CTF1 SYNJ1 THAP10 SLC34A2 MADCAM1 ANGPTL3 PLA2G4B P2RX7 GLRA3 NACAD RFPL2 CH25H GPR78 MTCL2 TMEM82 M6PR KCNK10 AGBL1 CLCF1 TMEM45B CHAD IL18R1 MIXL1 THSD1 MEP1B
KCNS1 ZIC4 CRYBA4 CCER2 INSL3 SLC17A8 ZFP3 NPIPB7 KLHDC8A SLC22A25 OTOF LDHAL6A SMPDL3A SVEP1 ALX4 ANKRD42-DT KCNA3 CYP2F1 EOLA1 SLC14A2 VILL INPP5J F12 PAQR8 APAF1
ZNF664-RFLNA CPSF3 ZNF587B MAPK6 SLC27A4 KRABD3 CDNF HBQ1 TCEAL1 MRPL48 TAX1BP1 ZNF581 GYPC CDK5RAP3 PON3 TMEM79 ACP5 BBS12 CPXM2 BTN3A1 SMAD1 NEK2 TTC5 TXLNG GRIPAP1
LRRN2 FBXW10B ANO1 TGFBI ADGRL4 SLC4A3 MAGED2 CD109 MED22 CENPQ TSTD2 CNNM3 TNFAIP8 PRKG1 SCUBE3 FAM156A EOLA2 ARL1 WDPCP CRYBB1 GHR NDEL1 DGKI GRHL1 TPRG1
GALE WNK2 GCFC2 FAR1 SLC30A6 ULK2 NUCKS1 GRAMD2A PPP2R5B OXSM C7orf25 C5orf63 ANOS1 AHR ELP5 NDNF RHBG ZNF860 RRAS2 SLC35F5 ANGPT1 MYLK RGS7BP CWC25 USP36
